Organism: Homo sapiens
Source: Harmonizome dataset LINCS L1000 CMAP CRISPR Knockout Consensus Signatures
Set type: gene perturbation
Association: gene-gene associations by differential expression of gene A following perturbation of gene B
Measurement: gene expression by L1000 assay

Increased expression (250):
CXCL14, AQP3, PI3, CXCL12, CLEC2B, SCGB2A2, MAP4K4, S100A10, IKBKE, ADH1B, IFI27, BAMBI, THBS2, STK10, FGFBP1, NPY1R, AKR1B10, MAL, UBE2G2, GZMA, IL18, LDB2, PRDX2, ISG20, SKAP2,
RARRES2, TSPAN13, DMTF1, TFF1, TRIB2, SERPINB1, RNPS1, CD36, FKBP11, TUBB2A, CHRDL1, CXCL5, CHST15, MAFB, PCSK1, ERAP2, CASP7, GPX3, ADM, SERPINB4, TSPAN7, LMCD1, HLA-DRA, ANKS1B, DCK,
THBD, LCK, FRZB, PDZK1IP1, TIMP3, CCNA2, FABP7, EDNRB, GCH1, JCHAIN, KMO, PODXL, C1S, TPD52, CFI, SPRR1B, NELL1, LCP1, GAL, PRKD3, AEBP1, ABLIM1, CARHSP1, PALLD, SKIC8,
C1QTNF3, GBP2, PLS3, FABP4, C1R, L1TD1, STK17A, DSG3, CRYAB, GNLY, H2BC5, UPP1, THBS1, CLCA4, SELENOP, FHL1, SPRR2B, ID1, SCGB1D2, POLR2D, SLC1A1, HPRT1, PLAU, ABCA8, THY1,
HLA-DRB1, F2RL1, KLRK1, KRT19, CAVIN3, CPVL, PRR5, U2AF1, NDRG1, DNAJC12, SPRR1A, COMP, TAGLN, MCOLN1, S100A2, MYO1B, POSTN, MEN1, PELI1, TFPI, JPT1, GPRC5A, NELL2, KLF10, ID3,
GLTP, BEX3, SCAF4, CD59, DLD, HMGCS1, PSMB9, KRT13, MCAM, PRF1, BBOX1, COL10A1, HEATR1, CYP26B1, LYPD3, MMP10, COXFA4L2, CD8A, SPINK4, ITSN1, SPINK1, IFI16, CAST, ADCY7, KRT6A,
RCAN1, NRN1, HSPB8, ATP5F1B, TUBB2B, BICC1, ENPEP, RASGRP1, DDX39A, MCL1, PCDH8, OGFOD1, SERPINB5, ADA, XPO7, HTR2B, ANXA2, AHNAK, SERPINB6, CASP1, XIC, TFPI2, PTK6, DCHS1, VWA5A,
SPINK2, CCN2, SERPINB3, ABCB1, IL17RB, NPIPB3, ZW10, HYAL1, MPHOSPH9, KLF6, CARMIL1, GZMK, SDC1, IL32, RAI14, PDZK1, CHRNA9, KCTD12, DNMT3B, CIAPIN1, MUC2, KAT6A, PLVAP, ZBTB35, ANXA6,
P2RX5, LY6D, CLDN7, ASPN, C3, ADIRF, RAP1GAP2, EMCN, FABP5, SMPDL3A, WDR43, S100A7, UGT2B15, BLMH, PCMTD2, SFXN1, PDE2A, CLIC2, CTSW, LAMB1, RGS13, RCAN2, EFEMP1, DIO1, SFRP4,
CENPE, CD52, SERPINF1, CARD8, ARPC1B, LYN, PCOLCE2, CTSK, CRK, ATP6V1B2, COG7, EIF4A1, SET, BACH1, PTEN, SERPINB9, GTF2H2B, TMED9, MMD, IGFBP4, CD93, CYB561, SERPINI1, DMAC2L, GSTM3

Decreased expression (249):
PCNA FTH1 RPS4Y1 MS4A3 COL1A2 ELANE ZBTB18 ST18 PUF60 DLK1 MT1M LRIG1 APOD CDKN2A TYMS PCP4 KRT23 SEMA3C MEIS2 CLC RNASE3 MYB ANKRD11 COL9A2 NUPR1
PRG2 GNA11 BRD4 NAV2 DDAH1 SLC24A3 SNAP25 MNDA H2AX OXTR PANK2 ANXA3 GALNT7 RAB33A BIRC2 EPS8 NEFH PLCB4 FPGS AGRN ADAM9 RNASE2 CYP4B1 WSB1 OGFOD3
AZU1 ERBB4 IDH3B TOP2B COMT ALOX5 NT5E LRRC17 RERE TRIB3 APIP LGR5 ARID4A COL4A5 GRIA2 TMEM131 NR2F1 MPO IFI6 ZBTB38 SRGAP3 CAPG MINK1 NSFL1C PLPP3
DEFA4 LRP12 ATRN VTCN1 SCRIB RTN3 AGPAT5 ZBTB16 LMO3 SYBU KCNK3 RRBP1 SOX9 STAG2 ACSL1 PFN2 NBPF10 NACC2 SCARB2 CLIP3 KCNN4 GPR161 KIF1A GSDME TRIM28
NCOA3 PCLAF OLFM4 NPM3 LTF MICAL2 APMAP RGCC EPHX1 MTDH CBS GPR183 NR4A2 FARP1 ZNF423 CRYM MT1F CD38 ELF4 VSIG4 NAA15 RPS6KA5 CHIT1 PDGFC CDC45
CENPB TREM2 BCL7B PLOD2 TLE2 HBD PKP4 MLPH NIT1 RAB40B TTLL7 TNK2 GNAZ BEX1 UCP2 KIF5B CTSG DDRGK1 MAGEA3 MET TXNDC9 ECE1 EPN2 TNFAIP8 BTBD3
RNF43 FOSB IQCK FBN2 PLPP2 COXFA4 GAB2 NCOA6 F5 PRTN3 ATP6AP1 NCAM1 MACROD1 TACC2 ULK2 RNF24 LSM5 ATP1A2 ESF1 SNX5 ZNF432 WNT5B ZIC1 AMIGO2 CYBRD1
SCGB1A1 LGALS8 HBZ ZNF148 CCP110 SPEN TSPAN5 TSPAN9 GMPR KLF5 CLGN SPIN1 CEACAM8 ACVR1 EIF1AY LY6G6D WDTC1 ELAPOR1 UBQLN2 PYGB SYNJ2 QPCT PIP KCNN3 RGS1
PLAAT3 FIS1 MYO10 NCAN SLC7A8 MYO6 PFDN2 IL1R1 CLSTN2 BCAS1 MTUS1 RFX5 ABAT EPX BDNF GOLGA2 THOC2 MCM2 DHRS1 ZSWIM8 CHN2 COL3A1 SCAMP4 DNAH7 CRISP3
RAD21 MTMR1 IPCEF1 TPPP3 TSPAN15 DRAM1 PSMF1 CPS1 HDLBP GABRE IDH2 EIF3L ANKRD27 FOXJ1 BBX SH3BGRL P4HTM DNAJA3 MGRN1 SLC11A2 ZNF580 NPY PLBD1 KAZN

Gene set: MPP1
membrane protein, palmitoylated 1, 55kDa. This gene encodes the prototype of the membrane-associated guanylate kinase (MAGUK) family proteins. MAGUKs interact with the cytoskeleton and regulate cell proliferation, signaling pathways, and intercellular junctions. The encoded protein is an extensively palmitoylated membrane phosphoprotein containing a PDZ domain, a Src homology 3 (SH3) motif, and a guanylate kinase domain. This gene product interacts with various cytoskeletal proteins and cell junctional proteins in different tissue and cell types, and may be involved in the regulation of cell shape, hair cell development, neural patterning of the retina, and apico-basal polarity and tumor suppression pathways in non-erythroid cells. Multiple transcript variants encoding different isoforms have been found for this gene. [provided by RefSeq, Oct 2009] (NCBI Entrez Gene Database, 4354)
Link: https://ncbi.nlm.nih.gov/gene/4354
